LJP007 HCC515 24H-dinaciclib-10
Homo sapiens, Enrichr library LINCS L1000 Chem Pert

Set type: genes differentially expressed after treatment with a drug or compound
Resource: https://clue.io/

Up-regulated or higher (156):
DNAJC12, NKG7, SLIT2, RARRES2, SULF1, LOC100505650, RABGAP1L, FMO2, HLA-DQA1, CLU, TTC3, FN1, GUCY1B1, NQO2, KCNJ8, PNMA2, ALDH5A1, TSPAN7, SHANK2, HCAR3, CAV1, H2BC12L, CXCL9, ADIPOQ, LAMP2,
EXOSC4, ATXN1, GUSBP3, SH2D1A, RELN, SDC2, COL1A1, FXYD2, FRY, CD3D, TRBC1, SNX10, CD200, EGR1, WSB1, IL6ST, ME1, FBLN1, ATP2C1, AQP1, CXCL5, GNG10, FGFR4, DMTF1, H2BC5,
PLPP1, CXCL12, SERPINA1, GPX3, IFITM1, GUCY1A1, IDS, ADH1B, SSR3, DDHD2, ZNF652, HSPB8, RGS5, ADD3, TCTN1, MXRA5, ADAM12, MSX1, MCOLN1, CADM1, PRKCB, GBP1, CD8A, ORM1, CDH6,
THY1, MEIS1, H1-2, TMEM47, CLDN10, EGFL6, CFI, PLAAT4, H2BC12, ADGRF5, PECAM1, AOC3, IL1R1, CKB, DYNLT3, CXCL10, ITGBL1, LOC100170939, EIF5A, CPD, CD48, TYROBP, TM7SF2, TNNT1, NHERF1,
LDOC1, STC1, ZNF586, PLVAP, MMP9, ALOX5, BBLN, GALNT12, SPON1, ENPEP, ASAH1, FYB1, CHRDL1, ZNF91, SCG2, CAPG, MYCN, SERPING1, MAN2B2, SERINC5, TMSB15A, POSTN, CPA3, RTN1, TIMP3,
CKLF, FOS, TUSC3, BAX, KCNJ15, TPP1, C1QTNF3, GSTO1, RAB11FIP1, GRIA2, ITK, HACD1, HLA-DQB1, SMYD3, CTSD, AMFR, MPHOSPH8, ZNF264, CHI3L1, GRB14, IFI6, PXMP2, G0S2, CXCL13, LAMP3,
SEL1L3, XYLT1, OLR1, ASPN, ADGRL4, ARL6IP5

Down-regulated or lower (97):
ABCF3, ACSL3, ATP1B1, CCNB2, CD164, CDC20, CDC42EP4, CEACAM5, CLTC, COL9A2, CXCL14, DDIT4, DDX39A, DEFA5, DEK, DST, EEF1D, EFEMP1, EZH2, FBL, FCGBP, FOSL1, G3BP1, GABRP, GCH1,
HMGB2, HSPA1A, HSPA5, HSPA8, HSPD1, IDH3B, IDI1, JADE2, JMJD6, KCTD12, KLF4, KLK5, KPNA2, KRT15, KRT5, KRT7, LBR, LDLR, LTF, MAFF, MARCKS, ME2, MELK, MKNK2, MYBPC1,
NMI, NOP56, OPN3, PACSIN3, PBK, PCLAF, PCNA, PDE4B, PIP, PLTP, PSD3, PTGER4, PTK2, PTX3, RAB22A, RAE1, RASSF2, RBM38, RGS2, RNF138, RNPS1, SCGB2A2, SERPINB2, SFRP1, SLC16A3,
SLC43A3, SOX4, SPRY2, SYNCRIP, TCN1, TIMM9, TLE4, TM9SF3, TOB1, TOP2A, TP63, TRAPPC3, TRIM29, TUBB3, TXLNA, TYMS, USP1, VCP, VGLL4, XBP1, YKT6, ZFP36L2
